Organism: Homo sapiens
Source: Enrichr library LINCS L1000 Chem Pert
Set type: genes differentially expressed after treatment with a drug or compound
Resource: https://clue.io/

Up-regulated or higher (131):
- NR2F6 (nuclear receptor subfamily 2 group F member 6)
- DMTN (dematin actin binding protein)
- TMEM97 (transmembrane protein 97)
- FRS2 (fibroblast growth factor receptor substrate 2)
- KDR (kinase insert domain receptor)
- AMPD2 (adenosine monophosphate deaminase 2)
- KIF18A (kinesin family member 18A)
- ADCK2 (aarF domain containing kinase 2)
- CCKBR (cholecystokinin B receptor)
- NSG2 (neuronal vesicle trafficking associated 2)
- LHCGR (luteinizing hormone/choriogonadotropin receptor)
- ZNF813 (zinc finger protein 813)
- MICALL1 (MICAL like 1)
- CCNA1 (cyclin A1)
- HSPH1 (heat shock protein family H (Hsp110) member 1)
- ARID1A (AT-rich interaction domain 1A)
- GRN (granulin precursor)
- GULP1 (GULP PTB domain containing engulfment adaptor 1)
- ACKR4 (atypical chemokine receptor 4)
- NCR3 (natural cytotoxicity triggering receptor 3)
- EIF4B (eukaryotic translation initiation factor 4B)
- NOLC1 (nucleolar and coiled-body phosphoprotein 1)
- IGSF3 (immunoglobulin superfamily member 3)
- CHRD (chordin)
- IGHM (immunoglobulin heavy constant mu)
- ARG2 (arginase 2)
- APOE (apolipoprotein E)
- CEP72 (centrosomal protein 72)
- ANXA11 (annexin A11)
- ACOT11 (acyl-CoA thioesterase 11)
- VWA7 (von Willebrand factor A domain containing 7)
- ASRGL1 (asparaginase and isoaspartyl peptidase 1)
- BAX (BCL2 associated X, apoptosis regulator)
- ZNF586 (zinc finger protein 586)
- GADD45A (growth arrest and DNA damage inducible alpha)
- XK (X-linked Kx blood group antigen, Kell and VPS13A binding protein)
- TEDC2 (tubulin epsilon and delta complex 2)
- GBE1 (1,4-alpha-glucan branching enzyme 1)
- LIMCH1 (LIM and calponin homology domains 1)
- MTERF3 (mitochondrial transcription termination factor 3)
- EDA (ectodysplasin A)
- KCNH6 (potassium voltage-gated channel subfamily H member 6)
- CYP1A2 (cytochrome P450 family 1 subfamily A member 2)
- DPM2 (dolichyl-phosphate mannosyltransferase subunit 2, regulatory)
- KAZN (kazrin, periplakin interacting protein)
- DGAT1 (diacylglycerol O-acyltransferase 1)
- SEC61A2 (SEC61 translocon subunit alpha 2)
- ST3GAL6 (ST3 beta-galactoside alpha-2,3-sialyltransferase 6)
- AURKA (aurora kinase A)
- GOLGA1 (golgin A1)
- PTPRC (protein tyrosine phosphatase receptor type C)
- HAB1
- CFH (complement factor H)
- DNTTIP2 (deoxynucleotidyltransferase terminal interacting protein 2)
- ALMS1 (ALMS1 centrosome and basal body associated protein)
- ATP6V0A2 (ATPase H+ transporting V0 subunit a2)
- WASHC3 (WASH complex subunit 3)
- EFCAB11 (EF-hand calcium binding domain 11)
- DHRS12 (dehydrogenase/reductase 12)
- GNAI3 (G protein subunit alpha i3)
- APBB2 (amyloid beta precursor protein binding family B member 2)
- DNMT3L (DNA methyltransferase 3 like)
- GK (glycerol kinase)
- DRD1 (dopamine receptor D1)
- GALNT3 (polypeptide N-acetylgalactosaminyltransferase 3)
- IRS1 (insulin receptor substrate 1)
- ITGA8 (integrin subunit alpha 8)
- CRY2 (cryptochrome circadian regulator 2)
- CASQ2 (calsequestrin 2)
- APOBEC3A (apolipoprotein B mRNA editing enzyme catalytic subunit 3A)
- DLEC1 (DLEC1 cilia and flagella associated protein)
- PNLIPRP2 (pancreatic lipase related protein 2 (gene/pseudogene))
- TCF12 (transcription factor 12)
- AKAP13 (A-kinase anchoring protein 13)
- ARHGAP28 (Rho GTPase activating protein 28)
- ATP6V1F (ATPase H+ transporting V1 subunit F)
- COPS7B (COP9 signalosome subunit 7B)
- ISOC1 (isochorismatase domain containing 1)
- DSG2 (desmoglein 2)
- MELK (maternal embryonic leucine zipper kinase)
- ORC1 (origin recognition complex subunit 1)
- DECR2 (2,4-dienoyl-CoA reductase 2)
- ITPK1 (inositol-tetrakisphosphate 1-kinase)
- NR4A3 (nuclear receptor subfamily 4 group A member 3)
- FERMT2 (FERM domain containing kindlin 2)
- COL18A1 (collagen type XVIII alpha 1 chain)
- KAT2B (lysine acetyltransferase 2B)
- C5 (complement C5)
- DLGAP2 (DLG associated protein 2)
- DDX52 (DExD-box helicase 52)
- RETREG2 (reticulophagy regulator family member 2)
- ITCH (itchy E3 ubiquitin protein ligase)
- AAK1 (AP2 associated kinase 1)
- NPHP4 (nephrocystin 4)
- CCDC144A (coiled-coil domain containing 144A)
- BAP1 (BRCA1 associated deubiquitinase 1)
- AKR1C2 (aldo-keto reductase family 1 member C2)
- PGM1 (phosphoglucomutase 1)
- EIF2D (eukaryotic translation initiation factor 2D)
- PLS1 (plastin 1)
- PRCP (prolylcarboxypeptidase)
- CBLL1 (Cbl proto-oncogene like 1)
- KIF15 (kinesin family member 15)
- ISG20 (interferon stimulated exonuclease gene 20)
- PGRMC1 (progesterone receptor membrane component 1)
- COCH (cochlin)
- KLHL20 (kelch like family member 20)
- ZNF816 (zinc finger protein 816)
- HTR3A (5-hydroxytryptamine receptor 3A)
- FXR1 (FMR1 autosomal homolog 1)
- IGFBP1 (insulin like growth factor binding protein 1)
- FRMPD1 (FERM and PDZ domain containing 1)
- COPZ2 (coat protein complex I subunit zeta 2)
- ITGB3 (integrin subunit beta 3)
- EPAS1 (endothelial PAS domain protein 1)
- APEH (acylaminoacyl-peptide hydrolase)
- NPM1 (nucleophosmin 1)
- SNTB2 (syntrophin beta 2)
- NRG1 (neuregulin 1)
- PROS1 (protein S)
- PRNP (prion protein (Kanno blood group))
- FBXL12 (F-box and leucine rich repeat protein 12)
- PRKCQ (protein kinase C theta)
- BCL6 (BCL6 transcription repressor)
- HTR2C (5-hydroxytryptamine receptor 2C)
- FZD9 (frizzled class receptor 9)
- TRIM2 (tripartite motif containing 2)
- ATP6V0E1 (ATPase H+ transporting V0 subunit e1)
- ELP4 (elongator acetyltransferase complex subunit 4)
- ADH5 (alcohol dehydrogenase 5 (class III), chi polypeptide)
- CLASP2 (cytoplasmic linker associated protein 2)

Down-regulated or lower (100):
TASOR2, ARID4B, SMNDC1, APC2, H2AC16, B4GALT7, CASP3, CCHCR1, GNPDA1, ARID5B, DEGS1, DNASE1L1, AP1M2, FDFT1, EGFR, TCERG1, BBIP1, NUSAP1, GAPDH, DDX3X, RECK, KBTBD2, MTDH, CCL5, AOX1,
OXA1L, JMJD6, CDK5RAP3, HLA-DMA, CACNB1, SOX11, AHNAK, FGA, WDR83OS, ZNHIT2, RAC2, GRM5, CD84, GET1, CAPN1, LYRM1, ASPN, BRD4, ADCY2, SH3BP5, VPS72, NOSIP, CRYZ, TWF2, SLC38A7,
BCR, COA1, ACTR2, GABRR2, DPYD, DDX18, ATP6V1D, NTRK2, MYL9, HLA-DRA, FHL2, BMP7, AASDHPPT, CD28, ASGR1, ZNF783, CISD1, DAXX, CLPP, ARIH2, EXOSC4, CDV3, ATP2A3, ZNHIT6, GNL3L,
DNAH9, AIMP2, NPR2, DMAC2L, SLC25A46, ELF5, NUS1P3, GNG11, MAPKAPK2, CDHR1, RFX5, ALX3, EIF4A1, CCNH, TXNL4B, BAMBI, FAM153A, BCLAF1, KLF9, HHEX, HERC2P3, BAHCC1, FAM149B1, KCNK15, DVL3

Gene set: CPC011 HA1E 6H-trichostatin a-10.0
